Organism: Homo sapiens
Source: Enrichr library LINCS L1000 Chem Pert
Set type: genes differentially expressed after treatment with a drug or compound
Resource: https://clue.io/

Up-regulated or higher (44):
- DSG2 (desmoglein 2)
- DAXX (death domain associated protein)
- ALG8 (ALG8 alpha-1,3-glucosyltransferase)
- ITGA7 (integrin subunit alpha 7)
- NOTCH1 (notch receptor 1)
- APMAP (adipocyte plasma membrane associated protein)
- MNAT1 (MNAT1 component of CDK activating kinase)
- COCH (cochlin)
- ACTB (actin beta)
- PIN1 (peptidylprolyl cis/trans isomerase, NIMA-interacting 1)
- C5 (complement C5)
- TMEM230 (transmembrane protein 230)
- PLEKHH3 (pleckstrin homology, MyTH4 and FERM domain containing H3)
- ARHGAP32 (Rho GTPase activating protein 32)
- EIF5A (eukaryotic translation initiation factor 5A)
- MELK (maternal embryonic leucine zipper kinase)
- CHD8 (chromodomain helicase DNA binding protein 8)
- IFI44L (interferon induced protein 44 like)
- CEND1 (cell cycle exit and neuronal differentiation 1)
- ASPH (aspartate beta-hydroxylase)
- GOLGA2 (golgin A2)
- HSPH1 (heat shock protein family H (Hsp110) member 1)
- RETREG2 (reticulophagy regulator family member 2)
- KCNK1 (potassium two pore domain channel subfamily K member 1)
- FLJ42627 (uncharacterized LOC645644)
- HLA-DRA (major histocompatibility complex, class II, DR alpha)
- PPP1R14B (protein phosphatase 1 regulatory inhibitor subunit 14B)
- AFM (afamin)
- CNOT8 (CCR4-NOT transcription complex subunit 8)
- RAD51C (RAD51 paralog C)
- AMZ2 (archaelysin family metallopeptidase 2)
- CLEC7A (C-type lectin domain containing 7A)
- GFI1B (growth factor independent 1B transcriptional repressor)
- CSNK1A1 (casein kinase 1 alpha 1)
- H4C4 (H4 clustered histone 4)
- CBLB (Cbl proto-oncogene B)
- CDH2 (cadherin 2)
- GPLD1 (glycosylphosphatidylinositol specific phospholipase D1)
- CDC14B (cell division cycle 14B)
- CCHCR1 (coiled-coil alpha-helical rod protein 1)
- ARHGAP33 (Rho GTPase activating protein 33)
- CNOT3 (CCR4-NOT transcription complex subunit 3)
- AASS (aminoadipate-semialdehyde synthase)
- HBB (hemoglobin subunit beta)

Down-regulated or lower (17):
- APEH (acylaminoacyl-peptide hydrolase)
- CLCNKB (chloride voltage-gated channel Kb)
- CREM (cAMP responsive element modulator)
- EHD3 (EH domain containing 3)
- GATA4 (GATA binding protein 4)
- INO80B (INO80 complex subunit B)
- IPO7 (importin 7)
- ISL1 (ISL LIM homeobox 1)
- KAZN (kazrin, periplakin interacting protein)
- KIF15 (kinesin family member 15)
- LILRB3 (leukocyte immunoglobulin like receptor B3)
- MACF1 (microtubule actin crosslinking factor 1)
- OSBPL7 (oxysterol binding protein like 7)
- PTPRK (protein tyrosine phosphatase receptor type K)
- SQSTM1 (sequestosome 1)
- ZNF821 (zinc finger protein 821)
- ZNF862 (zinc finger protein 862)

Gene list: CPC019 VCAP 6H-BRD-K00007652-10.0
